Organism: Mus musculus
Source: Enrichr library RNAseq Automatic GEO Signatures Mouse
Set type: genes differentially expressed between conditions of a GEO RNA-seq study

Up-regulated or higher (250):
6030458C11Rik, 6820431F20Rik, Abat, Abhd3, Acadsb, Adgrg1, Ahsa2, Ak3, Akap7, Akr1b8, Aldh1a1, App, Appl2, Arhgef4, Arl15, Arl8a, Arrdc3, Asah2, Atp6ap1, AU015836, AW549877, Baiap2, BC021891, BC026585, Bcar1,
Bdh2, Bkgd, C1ra, Capn6, Ccdc107, Cd200, Cd209c, Cdk19, Cdkn1b, Cep15, Chmp1b2, Cited2, Cldnd1, Clybl, Cnmd, Cr1l, Creg1, Crem, Ctnna2, Ctnnd1, Ctsl, Cyp4f16, D2hgdh, Dcaf8, Ddit4,
Dtna, Ech1, Echdc3, Eif4a2, Elf1, Eny2, F8, Fam184b, Fam3c, Fbxo11, Fgf18, Fmo13, Fos, Foxo6, Foxp4, Fshr, Fundc1, Fut8, Fyn, Gata6, Ginm1, Glb1l, Gm14305, Gm15429, Gm21092,
Gm43595, Gm44503, Gnptg, Gprasp1, Gpx8, Grb14, Gstm1, H3f3b, Hacd4, Ppox, Hibadh, Idh3g, Ifi27, Ifitm3, Ift52, Igsf11, Il1r1, Inhbb, Irs2, Itfg1, Jam2, Junb, Kansl1l, Kbtbd2, Kcnmb4,
Kitl, Klhdc7a, Klhl23, Kpna2-ps, Lgi4, Lipa, Lmo4, Lrrc75b, Lrrc8b, Mafb, Magea14, Map2k4, Mbnl2, Mef2a, Mex3b, Mlkl, Mmd, Mob3b, Mob4, Mpst, Mrpl10, mt-Co1, mt-Nd2, mt-Nd4, mt-Nd4l,
mt-Nd5, mt-Nd6, Mtpn, Nanp, Nckap1, Nckap5l, Ncstn, Neo1, Ngrn, Nhsl1, Nipsnap2, Nptn, Nrbp2, Nt5c3b, Ntf5, Nudt4, Ocrl, Osbpl1a, Osbpl7, Osbpl9, Pan3, Pcdhga10, Pcmtd2, Pdk2, Pdlim4,
Pdzd11, Peg10, Pgap2, Phf20l1, Phyh, Pigc, Pigv, Pink1, Pitrm1, Pla2g5, Plce1, Plgrkt, Plppr4, Plxnc1, Pmaip1, Pnrc2, Ppp1r9a, Prkce, Proser1, Prrg1, Pskh1, Ptgr3, Ptp4a2, Ptpre, Pttg1ip,
Rab10, Rab5b, Rara, Rdm1, Reep1, Retsat, Rhobtb3, Rimbp2, Rmdn2, Rnasel, Rnf103, Zfp36, Rufy2, Scrn1, Sel1l3, Serinc1, Serpina5, Serpinf1, Sft2d2, Slc25a30, Slc25a46, Slc31a1, Slc38a5, Slmap, Smco4,
Smim14, Smim20, Snapin, Sned1, Sos2, Sox8, Srek1ip1, Srgap3, St3gal2, St3gal4, St3gal5, Stx17, Stx1a, Sugt1, Supt7l, Synrg, Sytl4, TAZ, Tbc1d19, Tbc1d4, Tceal1, Tfdp2, Tgif1, Thoc2, Tm9sf2,
Tmem184a, Tmem86a, Tns4, Tob1, Tor1aip1, Tor1aip2, Tor4a, Tpp1, Trub1, Tshz1, Ube2l6, Ube2m, Upf3b, Vamp2, Vamp3, Vdac3, Vxn, Ypel2, Zdhhc20, Zfp799, Zfp932, Zfp952, Znrf1, Zscan26, Zwint

Down-regulated or lower (250):
Sall1, Rhcg, Gtf3c5, Cdc45, Acot7, Ccdc40, Rapgef5, Aurka, Urb2, Egln3, Dmrt2, Mcm7, Cad, Ryr1, Hapln4, Ecel1, Sptbn2, Ung, Cdh15, Fam3b, Clspn, Prkch, Galnt6, Galnt12, Atg9b,
Lig1, Arfgef3, Gnat2, Itpr3, Relt, Ccdc74a, Entpd3, Zfp473, Glyctk, Larp1b, Syt5, Madd, Mif, Mei1, Acat2, Wdr1, 2810459M11Rik, Bard1, Gjb3, Llgl2, Tfdp1, Nhsl3, Chd5, Rfx1, Tmem266,
Mybbp1a, Kif20a, Nrde2, Gldc, Esrrb, Mvd, Impdh1, Htr6, Kcnk5, Ppp2r2c, Tfap2c, Mypn, Acp5, Kars1, Gm13230, AIM1, Rpn1, Esrp1, Eef1g, Clip1, Tatdn2, Cacna1b, Pask, Smchd1, Tfap2a,
Pllp, Atp7b, Dnmt1, Sall4, Prkcd, Myo5c, Gm6736, Krt17, Evpl, Pou5f1, Bmp8b, Slc29a2, Crybg2, Plcg2, Lhx6, Vwa2, Lrp2, Ntn1, Hcn2, Foxc2, Srebf2, Nlrc3, Igsf21, Irx3, Grap2,
Fanci, Grb7, Zfp518b, Hmces, Dapk2, Mak, Fdps, Ythdc2, Sema4d, Foxred2, Igfbpl1, Hfm1, Liat1, Kcnv2, Bend3, Bicdl1, Slc29a4, Dll3, Syngr3, Rasl10b, Mmp17, Epop, Plvap, Lbr, Casz1,
Gpat2, Mrpl23, Cass4, Vwa5b2, Krt24, Bend4, Lss, Cdt1, Smagp, Trim6, Lad1, Cdca8, Shroom3, Adcy10, Aacs, Dhcr24, Cd7, D630045J12Rik, Map3k5, Tonsl, Sidt1, Rtca, Met, Cpne2, Gtse1,
Pmm1, Wdr12, Ccnb1, Vipr1, Kdm8, Oasl2, Crocc, Cdca5, Prex1, Slc25a15, Sf3b3, Nkain1, Nek2, Fmnl1, Map4k1, Unc5a, Cds1, Zw10, Snai3, Tdh, Kdm2b, Sfmbt2, B4galt5, Nos1, Fhl3,
Pip4k2b, Bms1, Tnfrsf25, Slc2a6, Mcm2, Kif2c, Fam163b, Oasl1, Poc1a, Ppp1r3d, Ccdc136, Coro1c, Paqr9, 2900026A02Rik, Glt1d1, Wbp2nl, Zfp335, Susd4, Nhej1, Gfra1, Cenpa, Phox2a, Alyref, Mcm3, Arhgef16,
Ptpru, Fpgs, Rhov, Il1r2, Map3k12, Jade2, Ampd2, Nol3, Nup205, Lsm4, Mybl2, Igf2bp1, Cpne5, Rasa3, Slc4a11, Irf6, Ccdc92b, BC030867, Gm29609, Rims3, Fam43b, Fgfr3, Zfat, Arhgef15, Homer2,
Dusp9, Otx1, Aldh16a1, Adissp, Aspg, Dcaf1, Slc4a5, Gm10644, Myo1b, Stard4, HIST1H2AP, Gm10643, Dscam, Tcam1, Pemt, Utf1, Smurf1, GM28285, Fdft1, Dnah11, Limk1, Abcc4, Akap19, Rad54l, Utp20

Set: Cell-Only Define Pramef12 Germline-Specific GSE117706 1
Study: GSE117706
